7-Hydroxycoumarin Colistin-Induced Hdac1 Nrf2 GSE150518 1
Mus musculus, Enrichr library RNAseq Automatic GEO Signatures Mouse

Study: GSE150518
Set type: genes differentially expressed between conditions of a GEO RNA-seq study

Up-regulated or higher (250):
2010003K11Rik, A930004D18Rik, Aass, Abcb1b, Abcb6, Abcc4, Abhd17a, Acaa1b, Acacb, Acot1, Acot2, Acot3, Acot4, Acot7, Acss2, Adck2, Adra2a, Ahctf1, Ak3, Aldh3a2, Aldob, Ap4b1, Apoa5, Aqp8, Por,
Arl4a, As3mt, Asl, Aspa, Atp5if1, Atp6v0d2, Baiap2l1, BC021614, Birc5, Bnip3, Brap, Cers6, Ces1d, Ces2e, Chrna2, Chrna4, Chrnb2, Clstn2, Cmbl, Cntrl, Col11a2, Colgalt2, Corin, Cox7a1, Crat,
Crcp, Csnk1g3, Cstb, Ctcfl, Cyb5r3, Cyp2a4, Cyp2b10, Cyp39a1, Cyp46a1, Cyp4a10, Cyp4a14, Dbi, Desi2, Dhrs7, Dlec1, Dntt, Dop1b, Ebp, Eci1, Ehhadh, Eif4a3l1, Elmod3, Elovl6, Epop, Etfrf1,
Fads1, Fam53b, Fat4, Fbp1, Fbxo31, Fcgr2b, Fdps, Flt3l, Fmo2, Foxm1, G0s2, Garin5a, Gas6, Gata6, Gcat, Gdf15, Gm12222, Gm15812, Gm28042, Gm42814, Gm4767, Gm5424, Gm5617, Gm7331, Gm9978,
Gnmt, Got1, Grik5, Grpel2, Gstm6, Gstt1, Gstt3, Hba-a1, Hba-a2, Hbb-bs, Hpd, Hsd17b10, Hspb8, Hyal2, Iah1, Idh2, Ighm, Il17rb, Itga4, Ivns1abp, Kdsr, Klc4, Klk1b4, Kxd1, Kyat3,
Lamb2, Lgals1, Lhpp, Litaf, Lmo7, Lonrf3, Lrp6, Lzts2, Map3k6, Mat1a, Mcrip2, Mecom, Mfsd2a, Mgst3, Mknk2, Mnmip1, Mplkipl1, Mpv17l, Mrpl15, Mrpl42, Msh5, mt-Co2, mt-Nd1, Mt1, Mt2,
Mtarc1, Mycl, Myom1, Net1, Nfil3, Nfkbil1, Nmrk1, Nnmt, Nqo2, Nrg4, Nsun7, Nt5e, Nup62, Oat, Pcsk4, Pctp, Pdk1, Pdk4, Pear1, Phf19, Piezo2, Plin5, Pltp, Pmm1, Pmvk,
Pnpla2, Ppp1r3b, Ppp2r2d, Prr11, Prss36, Prxl2a, Psmd9, Ptges2, Ptp4a1, Tns1, Rab30, Rcan2, Rdh16, Retsat, Rhbdd2, Ropn1l, Rorc, RP23-41B18.5, S100a13, Sds, Scd1, Sec61bl, Sema6a, Sft2d1rt, Sfxn1,
Shld1, Slc16a10, Slc16a11, Slc16a5, Slc19a2, Slc22a27, Slc22a29, Slc22a3, Slc22a5, Slc25a34, Slc38a4, Slc41a3, Slc45a3, Slc47a1, Smoc1, Snhg16, Sphk2, Srrm4, St3gal5, Sult1a1, Sult1d1, Syce2, Synpo, Tango2, Tbx3,
Tecr, Tfb2m, Tgoln1, Tlcd1, Tm6sf2, Tm7sf2, Tmem120a, Tmem220, Tmem37, Tmem97, Tnfaip8l1, Tor1b, Tox, Trpv1, Tstd1, Ttc38, Tuba8, Twnk, Ugt1a5, Upp2, Vps37b, Vwf, Wnt9b, Zfr2, Zfyve1

Down-regulated or lower (250):
Aars1, Abca8b, Abcb11, Adamts7, Adar, Adh4, Akr1c6, Amd1, Aox3, Hap1, Apol9a, Apol9b, Arhgap44, Asap3, Atp8b1, Atxn1, Axl, Bbx, BC029214, Bcl6, Bcl7c, Bmf, Bmyc, C1qa, C1qb,
C1qc, C8a, C8b, CAAA01147332.1, Calr, Ccdc162, Ccdc171, Ccr3, Cd5l, Cd68, Cdh1, Cdhr5, Cdk6, Ces3a, Ces3b, Clec4a1, Clec4f, Col27a1, Cp, Creb3l2, Csf2rb2, Csrnp1, Ctss, Cyp2c67, Cyp2c68,
Cyp2c70, Cyp7b1, Cyth4, Dhx32, Dhx36, Edem3, Eepd1, Egfr, Ehbp1, Eif2ak2, Elf5, Enpp3, Epb41l1, Epsti1, Ero1b, Evi2a, Ext1, Farp1, Fgfr2, Foxq1, Frmd8, Frrs1, Gadd45g, Gclc, Gclm,
Gcnt4, Gemin4, Glns-ps1, GM10040, Gm12250, Gm12400, Gm14442, Gm17971, Gm18537, Gm18635, Gm19211, Gm20605, Gm4875, Gm5111, Gm5564, Gm8752, Gm8893, Gm9531, GM9864, Gpr65, Gramd1c, Grem2, Gsap, Hdac1-ps, Hdhd3,
Hectd2, Hpgd, Hpx, Hsd17b2, Hsd3b2, Hsd3b5, Hsd3b7, Ier2, Ifi47, Igtp, Iigp1, Inhbb, Irf5, Irf7, Irgm1, Irgm2, Islr, Itm2c, Klhdc7a, Klhl33, Kynu, Lasp1, Ldlrad4, Lgals3bp, Lilrb4a,
Lonp2, Lsm7, Ly86, Lyn, Magi1, Map3k20, Mars1, Mcm6, Mfsd6, Mov10, Mpeg1, Mug1, Mup12, Mup13, Mup20, Mup9, Nmi, Nars1, Nat8f1, Necab1, Nectin3, Nfix, Niban1, Nlrc5, Nr1d1,
Nr3c2, Nudt7, Oas1b, Oas1c, Oasl1, Parp12, Parp14, Pdgfb, Pdia3, Pdia6, Pdilt, Plcxd2, Pllp, Plxna2, Prok1, Pter, Ptgds, Lars1, Ptprk, Rasd1, Rbbp4, Rfc3, Rgs2, Rigi, Zfp36,
Rnf152, Rnf213, Rnpep, Rpn1, Rsph3b, Rtn4rl1, Rtp4, Samhd1, Scai, Sdf2l1, Septin9, Serpina11, Serpina1a, Serpina1c, Serpina3c, Serpina3k, Serpina3l-ps, Serpina3m, Serpina4-ps1, Serpina5, Serpina9, Sfr1, Sh3rf1, Shank2, Shroom3,
Siglece, Sipa1l3, Slc15a3, Slc22a30, Mup1, Slc30a10, Slc33a1, Slc38a6, Slc6a6, Slfn1, Smc5, Smurf1, Socs3, Sort1, Sppl2a, Spry4, Srd5a1, St7l, Stat1, Steap3, Svil, Syne1, Tbcel, Tcaim, Tcf7l2,
Tff3, Tfrc, Tmem141, Tmem268, Lcp1, Treml6, Trim12c, Trim34b, Trip4, Uggt1, Ugt1a6a, Ugt1a6b, Ugt2a3, Ugt2b35, Ugt2b36, Ugt2b5, Usp18, Vasn, Vtcn1, Wdr6, Xbp1, Yars1, Zfp385a, Zfp532, Zfp618
